Organism: Homo sapiens
Source: Harmonizome dataset Tahoe Therapeutics Tahoe 100M Perturbation Atlas
Set type: drug perturbation
Association: gene-drug perturbation associations by differential expression of gene following drug perturbation
Measurement: gene expression by RNA-seq

Increased expression (100):
- CD109 (CD109 molecule)
- RNF145 (ring finger protein 145)
- HIF1A (hypoxia inducible factor 1 subunit alpha)
- HILPDA (hypoxia inducible lipid droplet associated)
- ESYT2 (extended synaptotagmin 2)
- EGLN1 (egl-9 family hypoxia inducible factor 1)
- YWHAG (tyrosine 3-monooxygenase/tryptophan 5-monooxygenase activation protein gamma)
- AKAP12 (A-kinase anchoring protein 12)
- DST (dystonin)
- NUCKS1 (nuclear casein kinase and cyclin dependent kinase substrate 1)
- COPA (coat protein complex I subunit alpha)
- CENPF (centromere protein F)
- DCT (dopachrome tautomerase)
- ACSL3 (acyl-CoA synthetase long chain family member 3)
- TANC1 (tetratricopeptide repeat, ankyrin repeat and coiled-coil containing 1)
- VIM (vimentin)
- CDK19 (cyclin dependent kinase 19)
- FYN (FYN proto-oncogene, Src family tyrosine kinase)
- CPEB2 (cytoplasmic polyadenylation element binding protein 2)
- KMT2C (lysine methyltransferase 2C)
- OGA (O-GlcNAcase)
- PTPN12 (protein tyrosine phosphatase non-receptor type 12)
- RPS12 (ribosomal protein S12)
- SREK1 (splicing regulatory glutamic acid and lysine rich protein 1)
- NAV2 (neuron navigator 2)
- FOXJ3 (forkhead box J3)
- NBAS (NBAS subunit of NRZ tethering complex)
- HSP90AB1 (heat shock protein 90 alpha family class B member 1)
- GOLGA4 (golgin A4)
- TPR (translocated promoter region, nuclear basket protein)
- CTTNBP2 (cortactin binding protein 2)
- BBX (BBX high mobility group box domain containing)
- BIRC6 (baculoviral IAP repeat containing 6)
- UBA6 (ubiquitin like modifier activating enzyme 6)
- EIF3A (eukaryotic translation initiation factor 3 subunit A)
- FBXO7 (F-box protein 7)
- DDIT4 (DNA damage inducible transcript 4)
- PAN3 (poly(A) specific ribonuclease subunit PAN3)
- APLP2 (amyloid beta precursor like protein 2)
- PLA2G4A (phospholipase A2 group IVA)
- MYO10 (myosin X)
- TANC2 (tetratricopeptide repeat, ankyrin repeat and coiled-coil containing 2)
- HIVEP3 (HIVEP zinc finger 3)
- FBXL7 (F-box and leucine rich repeat protein 7)
- SYNCRIP (synaptotagmin binding cytoplasmic RNA interacting protein)
- ST3GAL6 (ST3 beta-galactoside alpha-2,3-sialyltransferase 6)
- FMNL2 (formin like 2)
- HNRNPA2B1 (heterogeneous nuclear ribonucleoprotein A2/B1)
- SCAF11 (SR-related CTD associated factor 11)
- VMP1 (vacuole membrane protein 1)
- ANXA5 (annexin A5)
- GSK3B (glycogen synthase kinase 3 beta)
- RPS8 (ribosomal protein S8)
- ZNF292 (zinc finger protein 292)
- SPARC (secreted protein acidic and cysteine rich)
- WDR43 (WD repeat domain 43)
- ASPH (aspartate beta-hydroxylase)
- RBM25 (RNA binding motif protein 25)
- EIF3E (eukaryotic translation initiation factor 3 subunit E)
- GBE1 (1,4-alpha-glucan branching enzyme 1)
- GTF2I (general transcription factor IIi)
- SERPINE2 (serpin family E member 2)
- B4GALT5 (beta-1,4-galactosyltransferase 5)
- RBFOX2 (RNA binding fox-1 homolog 2)
- PDK3 (pyruvate dehydrogenase kinase 3)
- CHSY1 (chondroitin sulfate synthase 1)
- AFDN (afadin, adherens junction formation factor)
- RPS3 (ribosomal protein S3)
- LUC7L2 (LUC7 like 2, pre-mRNA splicing factor)
- RNF24 (ring finger protein 24)
- PTPRJ (protein tyrosine phosphatase receptor type J)
- SRPK2 (SRSF protein kinase 2)
- CALD1 (caldesmon 1)
- NFAT5 (nuclear factor of activated T cells 5)
- TIMP3 (TIMP metallopeptidase inhibitor 3)
- PYGB (glycogen phosphorylase B)
- MRTFA (myocardin related transcription factor A)
- PFKFB4 (6-phosphofructo-2-kinase/fructose-2,6-biphosphatase 4)
- FBXO42 (F-box protein 42)
- RAI1 (retinoic acid induced 1)
- PAFAH1B1 (platelet activating factor acetylhydrolase 1b regulatory subunit 1)
- EXOC4 (exocyst complex component 4)
- REV3L (REV3 like, DNA directed polymerase zeta catalytic subunit)
- NUP58 (nucleoporin 58)
- ATP1A4 (ATPase Na+/K+ transporting subunit alpha 4)
- RPS6KA3 (ribosomal protein S6 kinase A3)
- PTK2 (protein tyrosine kinase 2)
- FOSL1 (FOS like 1, AP-1 transcription factor subunit)
- ZFAND3 (zinc finger AN1-type containing 3)
- UACA (uveal autoantigen with coiled-coil domains and ankyrin repeats)
- S100A6 (S100 calcium binding protein A6)
- DICER1 (dicer 1, ribonuclease III)
- POM121 (POM121 transmembrane nucleoporin)
- MIDEAS (mitotic deacetylase associated SANT domain protein)
- CDC27 (cell division cycle 27)
- LEF1 (lymphoid enhancer binding factor 1)
- SREBF2 (sterol regulatory element binding transcription factor 2)
- RPS2 (ribosomal protein S2)
- MKRN1 (makorin ring finger protein 1)
- POLR3G (RNA polymerase III subunit G)

Decreased expression (100):
GAPDH FN1 HSPA5 EGR1 ACTG1 NDRG1 FMN1 POLR2A PDIA4 ICAM1 MAGI2 LOC112694756 NLGN1 PABPC1 IFRD1 IGFBP3 GPC6 SEMA3A HSP90B1 MT2A VCL TMSB10 IMMP2L A2M ERO1A
PDIA3 CD74 PAX3 NPAS2 TMTC2 CTSD IER3 ZSWIM6 CPED1 PTGS2 TLE4 KHDRBS3 AHNAK TNNC1 FTL NCOA7 PTCHD4 IFI16 IGF2 RYBP FOS VDAC1 RPL19 CLIC4 AFF4
RHEB FUS COL19A1 STAU1 ABTB2 SLC9A1 RPS24 BRAF UBC POTEF DCBLD2 CALR BZW2 LOC102724023 CEMIP2 MMP14 ZMIZ1 WSB1 MYO1E LRRC23 ATF6 ARF1 GPHN OSMR INTS6
HNRNPH1 TM4SF1 SLC25A36 PDLIM5 TPT1 NAV3 SPTBN1 MDGA2 JUN BMPR2 ABL2 DMXL1 COTL1 GTF2B SEMA5A NPR2 EMP1 GALNT11 NEGR1 IFITM3 PCLO P4HB ENPP2 FOSB TMEM123

Gene set: Pravastatin (sodium)_C32
Pravastatin (sodium) perturbation in C32 cell line (Tahoe Therapeutics)
